Organism: Homo sapiens
Source: Harmonizome dataset LINCS L1000 CMAP Signatures of Differentially Expressed Genes for Small Molecules
Set type: small molecule perturbation
Association: gene-small molecule associations by differential expression of gene following small molecule perturbation
Measurement: gene expression by L1000 assay

Increased expression (17):
1060P11.3 CCND2 CD163 DDIT4 ECM1 FGFR3 H1-0 HMGB3 HMOX1 HSPA6 INSIG1 MAOB NEAT1 PXMP2 TGFBI TRD TRDV3

Decreased expression (23):
SCGB2A2, LAMP5, KRT7, ALCAM, GADD45B, RARRES1, BHLHE41, SEMA3C, VAT1, SOX11, PODXL, SATB1, KCTD5, SLPI, VEGFC, ALAS1, SLC5A6, DKK1, AMIGO2, PIP, TFF1, GPX3, CLIC3

Gene set: BRD-U94846492_Quinine hemisulfate salt monohydrate_VCAP_6.0_h_10.0_um
